Organism: Homo sapiens
Source: Enrichr library LINCS L1000 Chem Pert
Set type: genes differentially expressed after treatment with a drug or compound
Resource: https://clue.io/

Up-regulated or higher (12):
ACAA2, ADRB2, ANK2, APMAP, CDKN1B, CEP85, COPZ1, HLA-DRA, IGHA1, NRP2, NUDT21, TOX4

Down-regulated or lower (2):
G6PC2, CD80

Gene set: CPC001 PC3 24H-pirfenidone-10.0
